Organism: Homo sapiens
Source: PTMsigDB
Category: sites that change under a treatment, curated by PhosphoSitePlus

Proteins with sites that go up (4):
- ATF2 (activating transcription factor 2): T71 up; PMID 12208955, 21098032
- MAPK14 (mitogen-activated protein kinase 14): T180 up; Y182 up; PMID 16624867, 15788397, 17438131, 17158874, 17190791, 20570725
- MAPK7 (mitogen-activated protein kinase 7): T219 up; Y221 up; PMID 11739740, 20667468
- MAPK8 (mitogen-activated protein kinase 8): T183 up; Y185 up; PMID 17158874, 17189706, 17190791, 20871632, 21856198

Proteins with sites that go down (1):
- DCK (deoxycytidine kinase): S74 down; PMID 16361699, 20637175

Signature: SORBITOL
